Organism: Homo sapiens
Source: Enrichr library RNAseq Automatic GEO Signatures Human
Set type: genes differentially expressed between conditions of a GEO RNA-seq study

Up-regulated or higher (250):
ABCA7, ABHD8, ACBD6, ACOX2, ACSF2, ACTMAP, AHRR, ALDH6A1, ALPK1, AMER1, ANGPTL2, ANKRA2, ANXA4, ASAP3, ATF6B, ATF7IP, ATG14, B4GAT1, BAHCC1, BBC3, BCAS3, BCL2L11, BCL3, BCL9, BDH2,
BICRAL, BMF, BRD8, BTG2, BTN3A3, C1RL, C2orf68, CALCOCO1, CALHM2, CARD8, CARINH, CBX7, CCDC191, CDKN1B, CEP68, CLIP4, COQ8A, CREB3L4, CREBRF, CYRIA, DBP, DCP1B, DDB2, DEPP1, DHX58,
DTX4, DYRK1B, EFHC1, ELF2, EMSY, EPB41, ERMAP, FAM229A, FAM53C, FAXDC2, FBXL7, FBXO30, FDXR, FOXF2, FZD7, GAB1, GAL3ST4, GALM, GATAD2B, GLI3, GLUL, GOLPH3L, HDAC6, HEXIM2, HOXA2,
HSD17B11, HSPBAP1, HTR2B, IER5L, IFI16, IFIT3, IFT74, IFT81, IKZF4, ING4, IRF1, IRF2, IRF2BP1, IRF2BPL, IRF9, JAM2, KANSL1, KANSL1L, KCNE4, KDM8, KLF4, KMT5C, LASP1NB, LDB1, LRRC20,
LRRC37B, LRRC56, LRRK2, LURAP1L, MAML3, MAP2K5, MAP3K12, MAPRE2, MARCHF8, MAT2B, MED12, MEGF9, MEPCE, METTL25B, MIDN, MINDY1, MLLT3, MST1, MTA3, MTHFR, MYLIP, N4BP2L1, N4BP2L2, NAA80, NEK8,
NFATC4, NFE2L2, NHLRC4, NLRX1, NOL4L, NPTX1, NTPCR, NUMA1, ORAI3, PAN2, PARP10, PARP14, PATZ1, PCMTD2, PDCD4, PDK2, PEX1, PGS1, PIAS1, PIGV, PIK3R3, PLA2G6, PNISR, PNPLA7, POU2F1,
PPM1D, PPOX, PRDM6, PRRT1, PRRT2, PSMB8, PXK, RARA, RASSF5, RBL2, RBM23, RBM33, RBM43, RESF1, RFX1, RFX5, RFX7, RGS2, RNF24, RNF44, RP3-449O17.1, RUNX2, SALL2, SELENBP1, SGSH,
SIN3A, SIRT3, SIX5, SLC12A7, SLC25A27, SLC2A12, SLC38A2, SLC8B1, SMAD3, SMARCC2, SOX12, SPACA9, SPATA13, SRSF5, SSBP2, STOM, STON1, TAF6L, TAF8, TBCK, TBX5, TCF7L2, TET1, TFDP2, TIA1,
TM7SF2, TMEM198B, TMEM94, TMT1A, TMUB2, TNFRSF14, TNFRSF1A, TNFSF10, TP53, TP53INP1, TRAF3IP2, TRANK1, TRIM22, TRIM5, TSC22D1, TSHZ1, UBXN7, UNK, USP21, USP49, VPS11, WDR48, YPEL4, ZBED3, ZBED5,
ZBTB44, ZC4H2, ZFP36, ZFTRAF1, ZFYVE1, ZKSCAN8, ZNF160, ZNF184, ZNF211, ZNF217, ZNF345, ZNF362, ZNF436, ZNF446, ZNF503, ZNF510, ZNF546, ZNF608, ZNF687, ZNF740, ZNF75D, ZNF76, ZNF844, ZNF862, ZSCAN2

Down-regulated or lower (250):
KCTD5, VOPP1, ETHE1, PTS, WWC3, SZRD1, GNPNAT1, CCN1, WDR1, PALS1, RPL32, BMS1, ERRFI1, ARPC5L, SEC23B, SNX25, CALM1, VGLL3, RAPH1, S100A16, KCTD10, GXYLT1, NPLOC4, TXNL4A, PDLIM5,
NIPA1, PPP2CB, CCN2, SAMD4A, YRDC, GLS, PSMD14, FERMT2, HMOX2, GPAT4, WDR41, HRAS, BAZ1A, PDCL3, PFDN2, PTPDC1, WDR44, PPP1R14B, ARPC4, NAA10, SEMA7A, CNST, VASP, NBPF20, CTPS1,
BYSL, IMPDH1, PPP6R1, RPL24, ARPC5, HARS1, TSLIG3A, MAK16, DUSP3, GRSF1, UAP1, KPNA4, ARPC1A, DKC1, SMURF2, P3H2, NOL10, ITGB1BP1, LARP1B, GSPT1, PDCD11, UBE3A, WDR47, DNAJC2, FAM219A,
NSUN2, PCYT1A, VEGFC, SCHIP1, PAK2, LRRC59, YWHAG, ARL2BP, KATNAL1, IRAK1, NEK7, SPIRE1, TUBB2A, STK10, TBC1D1, PNO1, UBQLN1, RRP12, KIF1B, PRKAR2A, ERBIN, NRIP3, MAP1B, CEBPZ, MTMR2,
NPPC, FARSA, WWC2, MYO9B, MAP4K4, MLX, UBE3C, ARPC2, MYO10, EIF4G1, ABHD5, MYO1E, UBE2M, PTP4A2, RMDN3, PSMC4, DICER1, PES1, RARS1, CREB3, RNASEH1, RIOX2, FNDC4, AMD1, SETD3,
GTPBP4, USP7, NCLN, CD274, LRRFIP1, GUK1, RASSF3, SLC52A2, PUM3, GATAD2A, GRPEL1, CHUK, ADRA1D, EDN1, HSPB8, EIF3J, TARS1, WSB2, CAP1, EPHB1, TAGLN3, SRM, ANGPTL4, NIPA2, AKAP12,
RABEP1, UCK2, TOMM5, ELOA, DDX21, CORO2B, PSMD13, MALT1, HBEGF, SRF, CCND1, ETF1, CDK6, SFXN1, SNX8, CDYL2, GPATCH4, BICD2, AL109923.1, POMGNT1, GPR180, CENPB, MSN, SELENOI, PLAA,
IMP4, RTCA, PMM2, SRXN1, TSR1, SSR3, SLC7A1, DAP3, PICALM, MAPK9, ERCC1, PHLDA2, ESF1, PVR, CDV3, GNL2, OGFOD1, KIF5B, VKORC1L1, FERMT1, SGTB, SUCO, EEF1B2, AP3D1, RANBP2,
MFSD12, OXSR1, SH3RF1, NEFM, PSME4, BDP1, TTL, XPO6, FHOD3, DAPK3, YBX1, NOP16, BNC1, SNX24, NIFK, NF2, FXR2, CYCS, GMPPB, SLC25A32, RAB23, POLR3D, STK39, NDST1, STARD7,
CELF1, CCM2, SLC41A2, BMP2K, BMPR1B, DHX37, TIMM17A, RIOK1, WDR43, FICD, RNF126, POLR2C, SLC35D1, PAWR, JMJD6, IPO7, ARHGAP31, EIF5B, BLZF1, ROCK1, DDAH1, PLAUR, VDAC1, MCM3AP, PRICKLE1

Set: Checkpoint Pulmonary Fibrosis Bulk GSE118933 1
Study: GSE118933
